# Tomivosertib_KATO III

Organism: Homo sapiens
Source: Harmonizome dataset Tahoe Therapeutics Tahoe 100M Perturbation Atlas
Set type: drug perturbation
Association: gene-drug perturbation associations by differential expression of gene following drug perturbation
Measurement: gene expression by RNA-seq

Tomivosertib perturbation in KATO III cell line (Tahoe Therapeutics)

Increased expression (100):
HSP90AA1, LMO7, MYOF, B2M, MACC1, TMC5, SPTBN1, LOC102724023, IFI6, GAPDH, ITGA2, EZR, STAT1, DSPP, SEPTIN9, TJP1, GDA, POTEF, HSP90AB1, TNFRSF21, IFI27, LIMA1, PLSCR1, RPL23, MYO1E,
CALM2, RPS19, PTPRK, AREG, SH3RF1, NEDD4L, RPS6, EIF2AK2, NCEH1, DSTN, VMP1, CD55, ASPH, RPLP1, KLF6, SP100, SMAD3, ANXA2, MCU, LIPH, LAMA4, AKAP13, LRRFIP1, ZSWIM6, FTL,
RPS8, RPS12, CALM1, CLDN4, RPS2, SNX9, RAB7A, RBM47, LCN2, ZC3H12B, TXNRD1, MBNL2, ATP11A, C6orf132, ST14, SLC20A2, PRSS3, COXFA4, EIF1, PARP14, STK24, CYSTM1, VCL, SPATS2L, SIK3,
APLP2, PPP1R15A, RASEF, LRRTM4, GOLGB1, PCSK5, SAMD9, COBL, ANXA11, CATSPERB, AKAP9, BPTF, GAREM1, BAIAP2L1, TMEM45B, PDLIM5, CTNND1, CAPN8, PSMA7, UGCG, TIPARP, RPS17, HNRNPA2B1, TOP2A, HLA-A

Decreased expression (100):
NPSR1, FGFR2, CEMIP, GMDS, NDRG1, TMEM123, CTNNB1, HSD17B12, PGK1, FAT1, SLC2A1, WDR45B, KDM3A, PABPC1, P4HA1, AUTS2, RAB6A, AGAP1, PTMA, TRPS1, ZCCHC7, IARS1, ACACA, EHBP1, RBM39,
VEGFA, ZFAND3, MAML2, FLNB, CD46, TMCC1, ZMYND8, KRT7, ITGB4, ERO1A, BIRC6, MTHFD1L, PTK2, CEACAM6, PPARG, P4HB, GFPT1, KRT8, CEACAM5, SCD, EGLN3, GRB10, DLG1, ARHGAP6, ATF7IP2,
ANLN, XYLT1, PDIA4, FAM13A, TPD52, CCNY, PHLDA1, KLHL29, HMGCS1, KMT2E, PRKCA, RNF43, RBPJ, ARHGAP12, CDK6, BACE2, ZMYM2, UBR5, TFRC, ANO1, COG5, CCND1, RAB1A, PDIA3, TNIK,
CANX, EYA2, HSP90B1, ESRP1, ARHGAP32, SAMD12, EHF, EIF4G3, AXIN2, DDIT4, NFIA, USP34, NEK6, XPO1, TBCD, WARS1, H1-0, STAU1, AHNAK, ACSL3, PDIA6, CNOT1, ACSS2, ZNRF3, SLC25A36
